Organism: Homo sapiens
Source: CM4AI KOLF21J CRISPRi Gene Perturbation Atlas, Harmonizome

Up-regulated genes (329):
ABCB7, ABCB8, ABCC3, ABLIM3, ADAMTSL5, ADGRA1, ADGRD1, ADRA2A, ADRB1, ADRB2, AIFM3, AKR1C2, AKR7A3, ALOX5AP, AMBP, AMPH, ANAPC1, ANKH, ANKRD31, ANPEP, ANXA13, AP4E1, AQP1, ARFGEF1, ASB9,
ASCL5, ASGR2, ASIC4, ATP6V1A, BANF2, BDKRB2, BICD1, BMP8B, BST1, C10orf67, C1orf162, C1QL2, C1QTNF2, CACNA1S, CAMKK2, CBFA2T3, CCDC81, CCT5, CDC25A, CDON, CEND1, CFAP157, CFAP410, CFAP53, CFAP65,
CFAP73, CGB2, CHD1L, CLCF1, CLEC20A, CLEC6A, CNTN6, COG6, COL14A1, COQ8B, COX4I2, COX7B2, CPB2, CRB1, CRYGB, CSAG3, CXCR6, CYP2F1, CYS1, DCDC2B, DCST2, DEFB131B, DES, DGCR6, DNAI7,
DNAJC16, DYRK1A, E2F8, EBF3, ECE1, EIF4E1B, EMP1, EPHX4, EREG, ERFE, ERG28, ESPNL, EXTL1, FAAH, FAM131C, FAM237B, FANCB, FBXO39, FGF9, FLOT1, FNDC9, FOXD3, FOXG1, FRMPD1, FSCN1,
FSCN3, FSHR, FUT5, GAS7, GATA4, GATA5, GJD4, GLIPR1L2, GLRA3, GNGT2, GNPAT, GOLGA8H, GPNMB, GPR176, GPR179, GPR37L1, GRK3, GTF2H4, GUCY1A1, GYS2, H1-2, H2AC1, H2AC15, H2BC1, H3C1,
H4C12, H4C14, H4C9, HAPLN2, HEBP1, HGD, HMGB4, HRH3, HS3ST1, HS6ST1, HSPH1, HTR7, IFT70A, IL17REL, ILDR2, ISLR2, KCNH3, KCNJ10, KCNS1, KLHL34, KNTC1, KSR2, KY, LANCL3, LCP1,
LCT, LETM2, LGALS7B, LILRB3, LIMS2, LOC122539214, LOC124903233, LOXL4, LRP12, LRRC56, LRRIQ3, LRRK2, LTB4R2, LY96, LYG1, LYL1, LYNX1, LYSMD1, MAGEB17, MAGED2, MATCAP2, MBD6, MELK, MEX3C, MMD2,
MROH6, MTFR2, MTX2, MYL3, MYOZ2, MZT1, NALCN, NDUFA6, NECTIN4, NLRC4, NLRP1, NLRP7, NPIPA8, NPIPB4, NRROS, NTN5, OPN1SW, OPRK1, OPRL1, OR1C1, OR2AT4, OR52A1, OR56B1, OR5BS1, OR6B1,
OXER1, P2RY11, P2RY2, PADI2, PARP15, PAX6, PCDH9, PCDHA11, PCDHA3, PCDHA7, PHOSPHO1, PKD1L1, PLA1A, PLCZ1, PLET1, PM20D1, POLR1F, PON3, PP2D1, PPHLN1, PPP5C, PRB2, PRRT1, PRSS36, PSORS1C1,
PSORS1C2, PTPN3, PTPRQ, PTPRR, PXT1, PYY, RAB11FIP1, RAB11FIP3, RAD52, RASSF6, RBL1, RGS8, RIBC2, RIMBP2, RNF112, RNF144B, RNPS1, ROM1, RRP1B, RTN4RL1, SAMD5, SAYSD1, SCNN1D, SEH1L, SEMA3G,
SERPINB8, SFTPD, SH3TC2, SHBG, SIK2, SIN3A, SLC22A13, SLC22A16, SLC22A7, SLC25A15, SLC25A3, SLC2A5, SLC36A3, SLC46A2, SLC49A4, SLC52A1, SLITRK1, SMC4, SMOC2, SMYD1, SNCA, SORBS1, SP7, SPAG7, SPATA31G1,
SPEM1, SPIB, SPTBN1, ST3GAL3, ST6GALNAC2, STX11, SULT6B1, TAS2R10, TAS2R30, TAS2R5, TBC1D3I, TCERG1L, TEAD1, TENT2, TEX35, TF, TG, TGM1, THAP7, TIGD3, TIMD4, TIPE2, TLL1, TMEM221, TMEM25,
TMEM40, TMPRSS12, TNFSF18, TNN, TRAT1, TRPM4, TSGA10IP, TTC22, TTLL11, UBN2, UNC5CL, UPK1A, USP26, VSTM2A, WDR12, WDR43, WDR90, WIPF2, WNT16, WNT8B, WNT9B, XK, XPO5, XYLT1, ZAN,
ZBTB16, ZC3H12D, ZNF541, ZNG1A

Silenced gene: RPS15
